Organism: Rattus norvegicus
Source: Enrichr library DrugMatrix
Set type: genes differentially expressed in rat or human cells and tissues after a compound
Resource: https://ntp.niehs.nih.gov/drugmatrix/

Up-regulated or higher (343):
Acaa1b, Acad8, Acadl, Acads, Acadvl, Acp3, Acsl4, Acta2, Adam10, Adh1c, Adora1, Adra2b, Adtrp, Agt, Agxt2, Akap4, Akr1a1, Akr1d1, Akr7a3, Alad, Amacr, Amfr, Anapc11, Anapc2, Ang,
Aox1, Apoa1, Apoa2, Apoc1, Apoe, ARD1, Arf5, Asgr2, Asic3, Asns, Atp5f1c, Atp5f1d, Atp5mc1, Atp5mf, Atp5pb, Atp5po, Atp6v0b, B3gnt7, Baat, Bet1, Bri3, Bsg, Btf3, C18h18orf32, C1h11orf58,
C1qa, C5h1orf210, Cavin3, Cbr4, Ccng1, Ccr5, Ccs, Cd302, Cdc45, Cdo1, Ces1c, Ces1e, Cfi, Ciao2a, Cited4, Clpp, Cmbl, Copb2, Cope, Cops9, Copz1, Cox14, Cox7a2l, Cox7b, Cpn1,
Cpt1a, Creld2, Crym, Cstb, Cth, Cyb5a, Cycs, Cyp2a2, Cyp2c11, Cyp2c6, Cyp3a18, Dctpp1, Dcxr, Decr1, Dhrs1, Dio1, Uox, Dusp11, Eci3, Eef1b2, Eef1g, Eif2s1, Eif2s2, Eif3g, Eif3h,
Eif4ebp1, Emc3, Ephx1, Ephx2, Erp29, Etfb, Exosc4, Fabp7, Fbp1, Fcgrt, Fcna, Fgb, Fh, Fkbp11, Fkbp1a, Fmo1, Ftcd, Gadd45gip1, Gars1, Gch1, Gchfr, Gemin6, Ghdc, Glyatl2, Gnb1,
Gnpnat1, Grhpr, Grpel1, Gsta2, Gstm1, Gsta3, Gstp1, Gstt3, Hadh, Hao2, Higd2a, Hikeshi, Hoga1, Hpn, Hprt1, Hsd17b10, Hsd17b2, HSD3B, Hspa8, Hspb3, Hspe1, Iah1, Id3, Inmt, Isca2, Isyna1,
Itih3, Itm2c, Katnbl1, Kcna2, Khk, Klkb1, Kmt2b, Lage3, Lamtor1, Lamtor2, Lamtor4, Ldha, Ldlr, LOC685548, Lrp11, Lsr, Macrod1, Manf, Map2k5, Masp2, Mat1a, Mat2b, Mbd3, Mbl1, Mcee,
Mgmt, Mgst1, Mpc1, Mpst, Mrnip, Mrpl15, Mrpl16, Mrpl17, Mrpl32, Mrps11, Mrps24, Mrps25, Mrps5, Msrb1, Mtch2, Myd88, Naxd, Naxe, Ndufa5, Ndufb11, Ndufb5, Ndufb7, Ndufb8, Ndufs2, Ndufv2,
Nedd8, Nipsnap1, Nit1, Nit2, Nme2, Npm1, Nubp1, Orm1, Pdia4, Pebp1, Peli1, Pemt, Pfdn1, Pfdn5, Pfkfb1, Pgam1, Pgrmc1, Plaat3, Pold4, Polr2i, Ppa1, Ppp1cc, Prdx1, Prdx2, Prdx4,
Prph, Prpsap2, Psma6, Psmb10, Psmb2, Psmb3, Psmb4, Psmb7, Psmc4, Psmd13, Psme1, Ptgr1, Pth2r, Puf60, Pxmp2, Rack1, Rai14, Ran, Rbm25l1, Rdh16, Retsat, RGD1561181, RGD1564906, Rheb, Rnd2,
Rnf139, Rpl10, Rpl10a, Rpl21, Rpl23, Rpl29, Rpl32, Rpl35a, Rpl39, Rpl6, Rps10, Rps11, Rps15, Rps19, Rps20, Rps5, Rps6, Rps8, Rpsa, Rrp7a, S100b, Samm50, Sar1b, Sdc2, Sdf2l1,
Sdhb, Sds, Sec11a, Selenow, Serf2, Serpina10, Serpina3m, Serpina3n, Sgta, Shmt2, Sigmar1, Slc22a7, Slc25a3, Slc27a2, Slc2a2, Slc37a4, Slc40a1, Slpi, Smad5, Snrnp25, Sod1, Sparc, Spon2, Srsf5, Stard10,
Sub1, Sult1b1, Sult1e1, Sult2a1, Taldo1, Tarbp2, Tbca, Timm13, Timm23, Tmbim6, Tmem126a, Tmem147, Tmem14c, Tmem205, Tmem223, Tmem256, Tnfrsf9, Tor1a, Tpsb2, Tpt1, Trap1, Trappc6a, Trir, Trnt1, Tsc22d1,
Tsku, Tst, Tuba1b, Txn1, Txndc15, Txnip, Ubl4a, Ugdh, Ugp2, Ugt2b15, Uqcc2, Uqcrh, Urah, Vps29, Vps33b, Vps51, Ywhag

Down-regulated or lower (257):
Aadat, Abi1, Acaa2, Acat1, Acly, Acox1, Acox2, Acp2, Acsl1, Acss2, Adipor2, Adora3, Ahcy, Akr1c14, Alb, Alcam, Aldh3a2, Ammecr1l, Ankrd13c, Anp32a, Apcs, Apoa5, Arf4, Atg101, Atp1b1,
Atp2b1, Atp5mc3, Atp6ap2, Avpr1a, Bkgd, Bola1, C13h1orf115, C17h6orf62-ps1, C2, C4bpa, C4bpb, C5l1, C9, Ca3, Canx, Ccdc80, Ccl6, Cd74, Cdc50a, Cdh1, Cdip1, Cdv3l1, Cept1, Chst10, Cideb,
Clp1, Clpx, Cnot8, Cp, Cpne3, Crat, Crb3, Creg1, Cul3, Cxcl12, Cxxc5, Cyp1a2, Cyp2e1, Cyp51, Cyp7a1, Ddc, Ddx6, Dhtkd1, Diaph1, Dnajb9, Dpys, Dync1i2, Dyrk2, Ebp, Ece1,
Eef2, Egfr, Ehhadh, Ei24, Eif5, Eif5b-ps1, Enpp1, Ergic1, Esd, Ethe1, F5, Fabp1, Fads1, Fasn, Fetub, Fmo5, Fndc3a, Fos, Fth1, Fyttd1, G6pc1, Galnt2, Gbe1, Gc, Gda,
Gk, Glod5, Gls2, Glul, Gucy1b2, Hacl1, Hectd1, HIAT1, Hibadh, Hmg20b, Hmga2, Hmgcs1, Hmgn1, Hnrnpm, Hp, Hrg, Hsd17b6, Hspa5, Ibsp, Icam2, Inhbe, Ip6k1, Irf2bpl, Itih4, Ivns1abp,
Kank1, Kctd6, Klf6, Klf9, Pnp, Kmo, Lamp2, Ldhal1, Lman1, LOC100125365, LOC120101643, LOC120102456, Lrp6, Mag, Magt1, Maob, Marchf6, Med1, Mmp2, Msl2, Msmo1, Mtarc2, Mtdh, Mxd4, Myh9,
Napa, Nedd4l, Nfe2l2, Nfib, Nlgn2, Notch2, Nptxr, Nr1h4, Nsdhl, Nt5e, Ntmt1, Osbpl9, Osgin1, Pabir1, Pacc1, Pah, Papss2, Pcbp1, Pck1, Pecr, Pgap6, Pgk1, Pgrmc2, Phb2, Pigr,
Plpbp, Plpp3, Pnrc1, Pon1, Pon2, Popdc2, Ppp1r3c, Psma4, Ptpn11, Pyroxd2, Qki, Rad23b, Rarres2, Rbis, Rbp1, Rcbtb2, Rcl1, RGD1309362, RGD1565157, RGD1565889, Rida, Rnase4, Rnf130, Rpl12, Rps17,
Rps3a, Sat2, Sc5d, Secisbp2l, Selenof, Selenoi, Selenop, Sephs2, Serpina3c, Serpind1, Sert1, Slc22a18, Slc25a20, Slc25a25, Slc6a13, Smim14, Smpd1, Snw1, Son, Sorbs2, Srsf11, Stac3, Stat3, Stt3b, Sult1a1,
Sypl1, Syvn1, Tacr1, Tars1, Tcp1, Tfrc, Tgoln2, Thnsl2, Tmed7, Tmed9, Tmem176a, Tpcn1, Trappc13, Trim5, Tsen34, Tubb4b, Uba2, Ube2b, Ubl3, UGT1A6, Uqcrc2, Use1, Usp14, Vdac2, Vdac3,
Vegfa, Wbp1l, Zbtb7a, Zc3h15-ps3, Zfand6, Zfhx4, Zfp36l1

Gene list: Diethylstilbestrol-2.8 mg/kg in Corn Oil-Rat-Liver-3d
